Gene list: MA-43-MR37_10uM
Species: Homo sapiens
Database: Harmonizome dataset NIBR DRUG-seq U2OS MoA Box Gene Expression Profiles
Description: Dose=10uM (Novartis)
Set type: drug perturbation
Association: gene-drug perturbation associations by differential expression of gene following drug perturbation
Measurement: gene expression by RNA-seq

Increased expression (401):
TIMP1, S100A2, MT2A, HRNR, TMSB10, TAGLN, UPP1, CTSB, KRT17, OCIAD2, MMP10, CD59, ESM1, TM4SF1, IER3, S100A6, PFN1, GNAS, ATP6V0B, PMEPA1, RHOC, SSR3, HMGA1, KRTAP13-2, SLC25A37,
PSMD2, S100A11, FOXD1, CD63, RHOB, PDLIM4, EIF1, POTEF, TMBIM6, KISS1, MYEOV, ID1, CLIC1, ARPC1B, GSTO1, KRT6A, ID3, MCL1, MMP1, GLRX, SPNS1, LGALS1, RHOA, OSBP2, SCG5,
SH3BGRL3, MPRIP, VIM, PFDN2, IL11, SLC20A1, NME1-NME2, MFSD2B, NDRG1, SLAMF9, AADAC, SHC1, MYL12B, ITGB5, TSPO, RNASE1, KCNMA1, MT1H, ACTG2, RNF145, TMEM158, FN1, ISG20, RHOF, MYL2,
PHC2, FGF1, MVP, SMAGP, ARPC4-TTLL3, CRYAB, NR4A1, CXCL8, FOSB, ITGA5, CIB1, UBALD2, MAP1LC3B2, FKBP1A, ERCC1, ARHGAP22, SNU13, PRDM1, FXYD5, PLAU, PRR9, SPOCD1, CSRP1, VGF, TUBA1C,
NR4A3, CLTB, ANTXR2, OLAH, PLEK2, PCSK7, ARPC2, PLEC, IFFO1, CCN2, ITGA2, CORO2B, PLAUR, GABARAPL1, CTTN, TPST1, POLD4, EMP1, PHLDA2, MFGE8, SPHK1, CD44, GRAMD1B, KLF2, RHOG,
STMP1, DUSP12, CSNK1E, PPP1R18, GCNA, ACTG1, SOWAHC, KIFC3, IER2, CAMK2N1, AREG, NOP10, MMP3, CNIH4, LAMC2, IL24, TSC22D3, MAP1LC3B, RNASEH2A, FAM89B, HBEGF, CAPN2, CA3, CCL3, ADAM19,
DVL1, AGO2, MYL12A, SEMA7A, CD55, PPY, FBLIM1, FOS, ETV4, CDK2AP2, LIMS3, KRT34, PTTG1, CLMB, PSMB4, FGF5, BTG1, CYSTM1, SH3KBP1, ZYX, ZNHIT1, SLC52A2, GLIPR1, MT1E, UNC13A,
COX6A1, OSCAR, LINC02762, KRT15, COL22A1, DOCK4, SMOX, COL4A2, VGLL3, PSMA7, FURIN, TUBA1A, CACNA2D4, GFPT2, CST3, RFTN1, KCNH8, FRMD8, MUC12, INSL4, GSTP1, PPFIBP1, ARC, CDC42EP2, A4GALT,
NEDD4L, CSF2, TGM2, EPHA2, TPI1, PGK1, MTCH1, DNMBP, WNT7A, NR4A2, ZNF185, RAC2, ETV5, SAR1A, UBA52, CD9, RPL31, ITM2C, WDR45, FBXO32, EFHD2, CD99, IFI27L2, OASL, BMP2,
GUK1, MAFF, GAPDH, RGL2, PLXNA2, PXDN, ERRFI1, DUSP7, ITPRIP, TWF2, EGR4, ABTB1, PSMB3, TSPAN5, MED10, PPP1R14B, TMEM171, CDYL2, CAP1, BCAP31, ROBO4, SSR4, SERPINE2, RSL24D1, SERTAD1,
S100A9, FAU, SGK1, MCRIP1, TRIB1, TRMT112, NLRP3, PLOD1, USB1, SPRY2, HEBP2, KLF6, VEGFC, EXTL3, MAPKAPK2, DCLK1, LRRC8A, KLF7, SMIM29, CEMIP, FSCN1, HMGA2, S100A10, DLGAP4, LGALS3,
MAX, SERPINE1, AVPI1, ISG15, SEC61G, RPS19BP1, ITGA3, BEGAIN, B4GALT1, LRRFIP1, SERPINB8, SRPX, C3orf52, EMC3, EHBP1L1, RPL37, HPCAL1, TRNP1, DNAJB2, MYADM, TRIB3, STX1A, TAGLN2, SELENOS, EMILIN2,
CRIP2, TMEM219, TRIM8, RPLP2, KHDRBS3, MT1X, PHLDA1, TMBIM1, ATP6V0E1, SLC66A1, MGST3, MPG, MYDGF, MRPL51, SERINC3, CD3D, TPBG, EMP3, POU2F2, PDPN, FERMT1, GABARAPL2, LETM2, SPCS3, ITPR2,
TLE5, TMEM154, LAMB3, SDC4, NPAS2, TUBA1B, PLK3, ATG101, SELENOM, MGLL, HHIP, JUP, TOX4, SYP, CIAO2B, CALM1, NDUFB11, CTPS1, CARD19, P4HB, RPP21, BIRC2, IL4R, GPSM3, TNFAIP1,
MLKL, DCBLD2, CD81, CD40, TMA7, FOSL1, MAP3K7CL, RPSA, RNF181, YIF1A, PSMB1, TIMP2, GNG11, DUSP5, TMOD1, MAPKAPK3, FRMD4A, ZNF782, BNIP3, UTP25, VASP, FKBP1C, TPM4, GADD45A, RTN4,
TNFRSF12A, RPLP1, KCNG1, GNG5, SUN3, PITPNC1, MAP2K3, PRELID1, HLA-E, COL4A1, NME2, AKAP12, FAM177A1, LRP10, TGFA, PODXL, DDAH2, NDUFC2, DGKD, CKB, ARFGAP1, SORBS2, LRRC8C, OST4, KDM7A,
PSMB6

Decreased expression (296):
DHRS2, PCLO, CLPTM1L, EDN2, PDLIM1, GSTM4, FDXR, CENPM, TRIP6, PCLAF, FHL2, SDC2, TNNT2, TCEAL2, ALDH3B1, MAGED1, HAPLN1, BMP4, LOXL4, MCM3, TYMS, TPM1, TMSB4X, ALOX5, HSPA1A,
AP1M2, HNRNPD, STMN1, CDK4, MCM7, TRIM16, KRT80, TUBB, UCP2, TK1, CPA4, TNNI3, LAYN, MDK, CRABP2, HSD17B4, NFIB, HRCT1, SIVA1, ABLIM1, RRM2, ANO2, TMEM106C, WFS1, NONO,
ZNF404, CDC42EP3, MTUS1, DNAJC5, INKA2, GXYLT2, IMPDH2, SPARC, AKIP1, CD70, RPP25L, CXCL14, DTYMK, PLK2, TMEM37, KHK, SAC3D1, ANXA10, RPS27L, PHGDH, NDUFAF8, DDB2, WNT11, REXO2, GPX1,
COL16A1, CYB5A, CTSH, NPPB, GPC1, IMPA2, ADORA2B, LOXL1, MMP24, DNMT1, DYSF, F2R, RAB11FIP1, LAMA5, SSC4D, CYFIP2, LRIG1, MCM6, PRPF19, GAMT, MOB3B, ZKSCAN2, RAB26, RAD54L, NIPSNAP1,
FOXO6, C11orf71, CHD4, UQCC2, ATP5MC1, ACKR3, SLC12A7, SMARCB1, TBC1D2, RAB7B, LRRN1, ARHGEF39, TGFB2, NAP1L1, HNRNPA1, DUT, EEF1A2, C1orf198, KANK2, ZNF395, FBL, SH3BP5, XRCC6, MCM5, STRA6,
E2F2, FBXO2, RAB11FIP4, DAAM2, URGCP-MRPS24, NINJ1, SCRN2, ZNF850, BIRC7, FEN1, MTHFD1, TMEM45A, ST6GALNAC5, TACC3, SMPDL3B, ACOD1, LGALS3BP, SEMA6B, FOXS1, XPC, BABAM2, CTSC, PLAC8, ASIC1, POMZP3,
PDXK, NTHL1, UXT, TELO2, CNPY4, C1QTNF2, MOV10, WDR7, ASTN2, DHX9, CDKN3, TRIM28, PAFAH1B3, WDR70, BAX, SLC33A2, CCDC80, FLOT1, GKN1, S100A4, SFXN2, TMSB15B, MRI1, CCDC62, TRIM37,
PCBD1, SMAD6, HUNK, TIMELESS, GSDMD, APLP1, UBE2L6, SNAPC1, IDH2, RHOBTB3, RUNX2, PARP2, ZFP90, NEIL1, SDC1, RNF187, PPME1, MAP3K20, CNFN, ARSI, EIF2AK2, WDR76, CYB5R5, KCNH2, ANXA8L1,
HMGB2, C21orf58, AKR7A2, BPHL, TGM1, SERPINH1, PER3, PDLIM2, PPM1D, PRPF8, VAMP5, CHAF1B, COL1A1, PSD3, SUPT16H, SOCS1, OLFML3, YBX2, MTMR4, AURKB, EIF3B, ILDR2, VPS8, NUCKS1, POLD1,
BEX3, CCHCR1, MAB21L4, CDR2, FGF21, SERTAD4, PNMA6A, TPD52L1, SETMAR, ROGDI, GPNMB, KRT75, ELFN2, SAFB, TFDP1, MACROD1, LMCD1, NXN, MAPK8IP1, NTPCR, PLCXD1, RASD2, SNRPA, ZXDB, CCDC85B,
UCK1, COMMD4, NAA38, CCDC71, WNT6, STAC, SPIRE2, TRIM5, SHOC1, FBXO22, CHST14, PPM1G, SHISA9, MN1, TLCD4, LSM14B, INAFM1, EPB41, PDE7A, NELFE, IGSF9, NDN, SLC25A10, PTGES2, ANKRD2,
PTOV1, GLIS2, RING1, DNAJC8, DCHS2, KREMEN2, TEDC2, PALLD, MYLK, P4HTM, APEX1, POLA2, CBX1, POLR1A, CAV1, CREB3L4, KAT14, ARPIN-AP3S2, PLCE1, TXNRD3, DIPK1B
